Organism: Homo sapiens
Source: Harmonizome dataset CMAP Signatures of Differentially Expressed Genes for Small Molecules
Set type: small molecule perturbation
Association: gene-small molecule associations by differential expression of gene following small molecule perturbation
Measurement: gene expression by microarray

Increased expression (100):
- ADAM19 (ADAM metallopeptidase domain 19)
- AKAP13 (A-kinase anchoring protein 13)
- AKAP8L (A-kinase anchoring protein 8 like)
- AP4E1 (adaptor related protein complex 4 subunit epsilon 1)
- APLP1 (amyloid beta precursor like protein 1)
- ATF3 (activating transcription factor 3)
- BCL11A (BCL11 transcription factor A)
- BCL3 (BCL3 transcription coactivator)
- BDKRB2 (bradykinin receptor B2)
- BHLHE40 (basic helix-loop-helix family member e40)
- BIRC3 (baculoviral IAP repeat containing 3)
- CD83 (CD83 molecule)
- CGA (glycoprotein hormones, alpha polypeptide)
- CHAC1 (ChaC glutathione specific gamma-glutamylcyclotransferase 1)
- CHST2 (carbohydrate sulfotransferase 2)
- CNTNAP1 (contactin associated protein 1)
- CTLA4 (cytotoxic T-lymphocyte associated protein 4)
- CTSF (cathepsin F)
- CTSZ (cathepsin Z)
- CYTH1 (cytohesin 1)
- DCTN1 (dynactin subunit 1)
- DDIT3 (DNA damage inducible transcript 3)
- DDIT4 (DNA damage inducible transcript 4)
- DLX2 (distal-less homeobox 2)
- DMD (dystrophin)
- DNAJB9 (DnaJ heat shock protein family (Hsp40) member B9)
- DOCK5 (dedicator of cytokinesis 5)
- DSG1 (desmoglein 1)
- DUOX1 (dual oxidase 1)
- DUSP1 (dual specificity phosphatase 1)
- DUSP4 (dual specificity phosphatase 4)
- EFS (embryonal Fyn-associated substrate)
- EGR1 (early growth response 1)
- EGR2 (early growth response 2)
- EGR4 (early growth response 4)
- EMILIN1 (elastin microfibril interfacer 1)
- ERO1B (endoplasmic reticulum oxidoreductase 1 beta)
- FAM182B (family with sequence similarity 182 member B)
- FBN1 (fibrillin 1)
- FOS (Fos proto-oncogene, AP-1 transcription factor subunit)
- GADD45A (growth arrest and DNA damage inducible alpha)
- GEM (GTP binding protein overexpressed in skeletal muscle)
- GRPR (gastrin releasing peptide receptor)
- H2BC11 (H2B clustered histone 11)
- H3C2 (H3 clustered histone 2)
- HBEGF (heparin binding EGF like growth factor)
- HERC5 (HECT and RLD domain containing E3 ubiquitin protein ligase 5)
- HNF4A (hepatocyte nuclear factor 4 alpha)
- HSPA6 (heat shock protein family A (Hsp70) member 6)
- ICAM1 (intercellular adhesion molecule 1)
- IER2 (immediate early response 2)
- IFIT1 (interferon induced protein with tetratricopeptide repeats 1)
- IGFBP5 (insulin like growth factor binding protein 5)
- IL6 (interleukin 6)
- INHBE (inhibin subunit beta E)
- INO80D (INO80 complex subunit D)
- INPP4A (inositol polyphosphate-4-phosphatase type I A)
- JUN (Jun proto-oncogene, AP-1 transcription factor subunit)
- KCNG1 (potassium voltage-gated channel modifier subfamily G member 1)
- KLF6 (KLF transcription factor 6)
- KMO (kynurenine 3-monooxygenase)
- LECT2 (leukocyte cell derived chemotaxin 2)
- LMF2 (lipase maturation factor 2)
- MAFF (MAF bZIP transcription factor F)
- MAPK10 (mitogen-activated protein kinase 10)
- MBL2 (mannose binding lectin 2)
- MCAM (melanoma cell adhesion molecule)
- MIA3 (MIA SH3 domain ER export factor 3)
- NFATC4 (nuclear factor of activated T cells 4)
- NR4A1 (nuclear receptor subfamily 4 group A member 1)
- NR4A2 (nuclear receptor subfamily 4 group A member 2)
- NR4A3 (nuclear receptor subfamily 4 group A member 3)
- NRL (neural retina leucine zipper)
- OASL (2'-5'-oligoadenylate synthetase like)
- OCM2 (oncomodulin 2)
- OSGIN1 (oxidative stress induced growth inhibitor 1)
- PDLIM4 (PDZ and LIM domain 4)
- PIEZO2 (piezo type mechanosensitive ion channel component 2)
- PLA2G4C (phospholipase A2 group IVC)
- PMAIP1 (phorbol-12-myristate-13-acetate-induced protein 1)
- PPP1R15A (protein phosphatase 1 regulatory subunit 15A)
- PRL (prolactin)
- RBM48 (RNA binding motif protein 48)
- RCAN1 (regulator of calcineurin 1)
- RND1 (Rho family GTPase 1)
- SCG2 (secretogranin II)
- SLC22A7 (solute carrier family 22 member 7)
- SLC7A11 (solute carrier family 7 member 11)
- SLCO4C1 (solute carrier organic anion transporter family member 4C1)
- TBX21 (T-box transcription factor 21)
- TFR2 (transferrin receptor 2)
- TNFAIP3 (TNF alpha induced protein 3)
- TRD (T cell receptor delta locus)
- TRIO (trio Rho guanine nucleotide exchange factor)
- VCX2 (variable charge X-linked 2)
- VEGFA (vascular endothelial growth factor A)
- ZBTB7A (zinc finger and BTB domain containing 7A)
- ZFP36 (ZFP36 zinc finger CCCH-type)
- ZFP36L1 (ZFP36 like 1 zinc finger CCCH-type)
- ZFP36L2 (ZFP36 like 2 zinc finger CCCH-type)

Decreased expression (98):
- ABHD14A (abhydrolase domain containing 14A)
- ACTG2 (actin gamma 2, smooth muscle)
- AFAP1 (actin filament associated protein 1)
- AHCYL2 (adenosylhomocysteinase like 2)
- ALOX5AP (arachidonate 5-lipoxygenase activating protein)
- ANKFY1 (ankyrin repeat and FYVE domain containing 1)
- ANXA2P3 (annexin A2 pseudogene 3)
- ARHGEF26 (Rho guanine nucleotide exchange factor 26)
- ARHGEF6 (Rac/Cdc42 guanine nucleotide exchange factor 6)
- BCORL1 (BCL6 corepressor like 1)
- BMP4 (bone morphogenetic protein 4)
- CAMK1 (calcium/calmodulin dependent protein kinase I)
- CAMKV (CaM kinase like vesicle associated)
- CCDC88C (coiled-coil and HOOK domain protein 88C)
- CD82 (CD82 molecule)
- CEBPA (CCAAT enhancer binding protein alpha)
- CST6 (cystatin E/M)
- CWF19L1 (CWF19 like cell cycle control factor 1)
- DBR1 (debranching RNA lariats 1)
- DLEU2 (deleted in lymphocytic leukemia 2)
- DMTN (dematin actin binding protein)
- DYRK3 (dual specificity tyrosine phosphorylation regulated kinase 3)
- DYSF (dysferlin)
- EIF5A2 (eukaryotic translation initiation factor 5A2)
- ETAA1 (ETAA1 activator of ATR kinase)
- GATA4 (GATA binding protein 4)
- GEMIN8 (gem nuclear organelle associated protein 8)
- GMPR (guanosine monophosphate reductase)
- GPRASP1 (G protein-coupled receptor associated sorting protein 1)
- HSD17B11 (hydroxysteroid 17-beta dehydrogenase 11)
- HSD17B14 (hydroxysteroid 17-beta dehydrogenase 14)
- HSPA2 (heat shock protein family A (Hsp70) member 2)
- IFT54 (intraflagellar transport 54)
- KIF13A (kinesin family member 13A)
- KLK5 (kallikrein related peptidase 5)
- KRT83 (keratin 83)
- LAMB3 (laminin subunit beta 3)
- LDHB (lactate dehydrogenase B)
- LGALS3BP (galectin 3 binding protein)
- LMO2 (LIM domain only 2)
- LOC202181
- LRRC49 (leucine rich repeat containing 49)
- LYZ (lysozyme)
- MAGI1 (membrane associated guanylate kinase, WW and PDZ domain containing 1)
- MBTPS2 (membrane bound transcription factor peptidase, site 2)
- MC1R (melanocortin 1 receptor)
- MOCS3 (molybdenum cofactor synthesis 3)
- MPO (myeloperoxidase)
- MXD3 (MAX dimerization protein 3)
- NDST2 (N-deacetylase and N-sulfotransferase 2)
- NLRX1 (NLR family member X1)
- NMU (neuromedin U)
- NPIPB15 (nuclear pore complex interacting protein family member B15)
- NT5E (5'-nucleotidase ecto)
- OTUB2 (OTU deubiquitinase, ubiquitin aldehyde binding 2)
- PCDHA6 (protocadherin alpha 6)
- PCSK7 (proprotein convertase subtilisin/kexin type 7)
- PLA2G10 (phospholipase A2 group X)
- PROCR (protein C receptor)
- PTPRG (protein tyrosine phosphatase receptor type G)
- PTPRU (protein tyrosine phosphatase receptor type U)
- RAB11FIP5 (RAB11 family interacting protein 5)
- RIBC2 (RIB43A domain with coiled-coils 2)
- RNF19A (ring finger protein 19A, RBR E3 ubiquitin protein ligase)
- RNF2 (ring finger protein 2)
- SKA1 (spindle and kinetochore associated complex subunit 1)
- SLC12A9 (solute carrier family 12 member 9)
- SLC20A2 (solute carrier family 20 member 2)
- SLC35F5 (solute carrier family 35 member F5)
- SLC67A1-AS (SLC67A1 antisense RNA)
- SLC9A2 (solute carrier family 9 member A2)
- SMCO4 (single-pass membrane protein with coiled-coil domains 4)
- SMPD2 (sphingomyelin phosphodiesterase 2)
- SNAPC2 (small nuclear RNA activating complex polypeptide 2)
- SRGN (serglycin)
- STAG3L4 (STAG3 cohesin complex component like 4 (pseudogene))
- STIMATE (STIM activating enhancer)
- TET3 (tet methylcytosine dioxygenase 3)
- TMEM115 (transmembrane protein 115)
- TMEM209 (transmembrane protein 209)
- TMSB15A (thymosin beta 15A)
- TRABD (TraB domain containing)
- TRAF5 (TNF receptor associated factor 5)
- TRAPPC14 (trafficking protein particle complex subunit 14)
- TRMT9B (tRNA methyltransferase 9B (putative))
- TRMU (tRNA mitochondrial 2-thiouridylase)
- TUBA3C (tubulin alpha 3c)
- TXLNG (taxilin gamma)
- UAP1L1 (UDP-N-acetylglucosamine pyrophosphorylase 1 like 1)
- USP18 (ubiquitin specific peptidase 18)
- VPS50 (VPS50 subunit of EARP/GARPII complex)
- WNT10B (Wnt family member 10B)
- XRCC3 (X-ray repair cross complementing 3)
- ZBTB44 (zinc finger and BTB domain containing 44)
- ZBTB6 (zinc finger and BTB domain containing 6)
- ZNF510 (zinc finger protein 510)
- ZNF668 (zinc finger protein 668)
- ZNF816 (zinc finger protein 816)

Gene list: pimozide-3178
